triflupromazine-1813
Homo sapiens, Harmonizome dataset CMAP Signatures of Differentially Expressed Genes for Small Molecules

Set type: small molecule perturbation
Association: gene-small molecule associations by differential expression of gene following small molecule perturbation
Measurement: gene expression by microarray

Increased expression (98):
MAPKAPK2, HOMER2, SGPP1, ITGB4, ING4, TMPO, SH3TC1, MTNAP1, TNFAIP3, RREB1, SRD5A1, FGF5, CDV3, H4C3, INCENP, MAX, TNFRSF25, SH3TC2, FSCN1, HERPUD1, FCHSD2, MTAP, PDE4DIP, LRRK1, ANKRD12,
KCTD20, CYB561, RGS19, WARS1, AAAS, RARS1, MXD4, CTDSP1, ADPRM, RELA, TFPI, AP1S1, TBCD, UTRN, CDC5L, SLC4A7, RNASEH2B, PIP5K1A, G3BP1, PICALM, MET, HSPA4, LPIN2, CCNT2, COL6A1,
NNT, PVR, LHPP, PAK1IP1, RRBP1, PLEKHM1, FCF1, PAPOLA, ARHGEF28, ALDH7A1, MBTD1, FLOT1, ARTN, GEMIN4, CXCL3, CALD1, PPP6R2, RPL35A, CXCL8, DYRK1B, LMAN1, EVI5, CUX1, MPDZ, STK17B,
PAN2, PHC2, PASK, SUGP1, DPF3, TUBA3C, CFLAR, GUSBP3, MT1HL1, GRAMD2B, SS18, DENND2A, PDGFA, EIF1, UGCG, TMEM47, FANCF, SCN11A, ABCA1, MATN3, SIGLEC15, CYP2R1, DDX3X

Decreased expression (98):
- ARID4A (AT-rich interaction domain 4A)
- IRAK4 (interleukin 1 receptor associated kinase 4)
- PPP1R13B (protein phosphatase 1 regulatory subunit 13B)
- RGL1 (ral guanine nucleotide dissociation stimulator like 1)
- TAF15 (TATA-box binding protein associated factor 15)
- SPATA2L (spermatogenesis associated 2 like)
- FBXL7 (F-box and leucine rich repeat protein 7)
- CST4 (cystatin S)
- CLN6 (CLN6 transmembrane ER protein)
- CMKLR2 (chemerin chemokine-like receptor 2)
- TRAPPC14 (trafficking protein particle complex subunit 14)
- MAP9 (microtubule associated protein 9)
- PCOLCE (procollagen C-endopeptidase enhancer)
- ZNF324 (zinc finger protein 324)
- SALL2 (spalt like transcription factor 2)
- TESK2 (testis associated actin remodelling kinase 2)
- HDAC7 (histone deacetylase 7)
- ZNF747 (zinc finger protein 747)
- BBOF1 (basal body orientation factor 1)
- LIMS2 (LIM zinc finger domain containing 2)
- SPAG7 (sperm associated antigen 7)
- KCTD15 (potassium channel tetramerization domain containing 15)
- IL17RA (interleukin 17 receptor A)
- RAB23 (RAB23, member RAS oncogene family)
- H2BC4 (H2B clustered histone 4)
- TSKU (tsukushi, small leucine rich proteoglycan)
- RNF31 (ring finger protein 31)
- MAST3 (microtubule associated serine/threonine kinase 3)
- NSD1 (nuclear receptor binding SET domain protein 1)
- RIN1 (Ras and Rab interactor 1)
- HERC6 (HECT and RLD domain containing E3 ubiquitin protein ligase family member 6)
- NPM3 (nucleophosmin/nucleoplasmin 3)
- ZNF32 (zinc finger protein 32)
- HYMAI (hydatidiform mole associated and imprinted)
- METTL22 (methyltransferase 22, Kin17 lysine)
- PARP16 (poly(ADP-ribose) polymerase family member 16)
- NUP62CL (nucleoporin 62 C-terminal like)
- MED9 (mediator complex subunit 9)
- ARMC6 (armadillo repeat containing 6)
- RAD54L2 (RAD54 like 2)
- TRABD (TraB domain containing)
- ITPKC (inositol-trisphosphate 3-kinase C)
- POLH (DNA polymerase eta)
- APBB1 (amyloid beta precursor protein binding family B member 1)
- MACROD1 (mono-ADP ribosylhydrolase 1)
- RNF138 (ring finger protein 138)
- C1QTNF1 (C1q and TNF related 1)
- TNFSF13 (TNF superfamily member 13)
- NUDT11 (nudix hydrolase 11)
- TRMT2A (tRNA methyltransferase 2A)
- PLEKHB1 (pleckstrin homology domain containing B1)
- KLC2 (kinesin light chain 2)
- ATP13A2 (ATPase cation transporting 13A2)
- FKBP10 (FKBP prolyl isomerase 10)
- ZNF862 (zinc finger protein 862)
- CTDP1 (CTD phosphatase 1)
- MANSC1 (MANSC domain containing 1)
- SMPDL3B (sphingomyelin phosphodiesterase acid like 3B)
- MGC12488
- HEMK2 (HemK methyltransferase 2, ETF1 glutamine and histone H4 lysine)
- CNNM4 (cyclin and CBS domain divalent metal cation transport mediator 4)
- MAP3K20 (mitogen-activated protein kinase kinase kinase 20)
- DTWD1 (DTW motif tRNA-uridine aminocarboxypropyltransferase 1)
- ALG12 (ALG12 alpha-1,6-mannosyltransferase)
- ZMAT5 (zinc finger matrin-type 5)
- OGFRL1 (opioid growth factor receptor like 1)
- STIM1 (stromal interaction molecule 1)
- SCML2 (Scm polycomb group protein like 2)
- OR7E47P (olfactory receptor family 7 subfamily E member 47 pseudogene)
- USB1 (U6 snRNA biogenesis phosphodiesterase 1)
- ZNF250 (zinc finger protein 250)
- DNMBP (dynamin binding protein)
- EPPK1 (epiplakin 1)
- FHIP2B (FHF complex subunit HOOK interacting protein 2B)
- TBX19 (T-box transcription factor 19)
- CHKB (choline kinase beta)
- C1R (complement C1r)
- VASP (vasodilator stimulated phosphoprotein)
- INF2 (inverted formin 2)
- RBL1 (RB transcriptional corepressor like 1)
- SAMD9 (sterile alpha motif domain containing 9)
- CGREF1 (cell growth regulator with EF-hand domain 1)
- PILRB (paired immunoglobin like type 2 receptor beta)
- PLEKHM2 (pleckstrin homology and RUN domain containing M2)
- COG4 (component of oligomeric golgi complex 4)
- NSUN3 (NOP2/Sun RNA methyltransferase 3)
- MRPL52 (mitochondrial ribosomal protein L52)
- FBRS (fibrosin)
- ZNF385D (zinc finger protein 385D)
- TSC22D4 (TSC22 domain family member 4)
- LZTR1 (leucine zipper like post translational regulator 1)
- PCYT2 (phosphate cytidylyltransferase 2, ethanolamine)
- HOXA1 (homeobox A1)
- ACADS (acyl-CoA dehydrogenase short chain)
- ACAD10 (acyl-CoA dehydrogenase family member 10)
- ARHGEF6 (Rac/Cdc42 guanine nucleotide exchange factor 6)
- CPA4 (carboxypeptidase A4)
- MXRA8 (matrix remodeling associated 8)
